Pu Regulome Interactome Dendritic GSE157844 1
Homo sapiens, Enrichr library RNAseq Automatic GEO Signatures Human

Study: GSE157844
Set type: genes differentially expressed between conditions of a GEO RNA-seq study

Up-regulated or higher (250):
ABTB2, ADAM8, ADCY1, ADORA2A, ALOX15B, ANKRD33B, APOBEC3G, APOBEC3H, ARAP2, ARHGAP22, ARID3B, ATF3, BATF3, BCL2A1, BCL2L14, BCL9L, BHLHE22, BICDL1, BIRC3, C18orf54, CASP7, CASZ1, CCDC28B, CCDC71L, CCL17,
CCL19, CCR7, CD274, CD80, CDYL2, CFB, CFLAR, CFP, CHST3, CHST7, CIMAP1B, CLEC2D, CMPK2, COL9A2, COMMD2, CRIP1, CRLF2, CSRNP1, CTTN, CYP1A1, CYTIP, DAPP1, DENND5A, DEPP1, DHX58,
DNAJC6, DRC9, DUSP1, DUSP4, DUSP5, DYNLT1, EBI3, ECE1, EHF, EHHADH, EIF5A2, ENO3, EOLA1, EOLA2, EPSTI1, ETV3, ETV7, FLT3, FSCN1, FSTL1, GADD45A, GADD45B, GBP4, GFI1, GPR132,
GPR157, GPR171, GRAMD1A, GRAMD1B, GRSF1, H2AC6, H2BC5, HAPLN3, HELZ2, HERC5, HERC6, HESX1, HLA-G, HMSD, HSH2D, HSPA1B, ID2, IDO1, IFI27, IFI35, IFI44L, IFI6, IFIH1, IFIT1, IFIT3,
IFITM1, IGFBP3, IGSF3, IL12B, IL15, IL15RA, IL2RA, IL4I1, IMPDH1P10, INSM1, IRF1, IRF7, ISG15, ISG20, ITGA4, ITGB7, IZUMO4, JADE3, JAK3, KIF2A, KLHDC7B, L3MBTL4, LAD1, LAG3, LAMP3,
LIN7A, LINC03040, LMNB1, LPIN2, LRG1, LRIG3, LRP5, LRRC61, LY75, MAP3K13, MAPK11, MARCKSL1, MCOLN2, MDK, MELTF, MGLL, MMP19, MSC, MUC1, MX1, MX2, MYO1G, N4BP2L1, NACAD, NAPSB,
NCF1, NCF1B, NCF1C, NES, NET1, NEURL3, NFKB1, NFKB2, NFKBIA, NFKBID, NID1, NLRC5, NR4A3, NTN1, NUAK1, NUB1, OAS1, OAS2, OAS3, OASL, OPTN, PECR, PHKA1, PLA1A, PLAT,
PMAIP1, POGLUT1, POU3F3, PPP1R14A, PPP1R16B, PRAME, PRDM8, PROB1, PRR5L, PRRT3, PTGIR, PTPRG, RAB8B, RELB, RGS1, RHBDF2, RHOF, RNF144A, RNF17, RNF207, RP11-465B22.3, RSAD2, SAT1, SEMA4C, SEMA6B,
SERPING1, SESN3, SINHCAF, SLAMF7, SLC16A9, SLC27A2, SLC38A5, SLCO5A1, SMAD7, SMIM3, SOCS2, SOCS3, SPON2, SPRED2, STING1, STRIP2, SYNPO2, SYTL3, TAGLN2, TAP1, TBC1D13, TBC1D4, TDRD7, THBS1, TMCC3,
TMEM176A, TMEM268, TMEM39A, TNFAIP2, TNFAIP3, TNFAIP6, TNFRSF9, TNFSF4, TOMM34, TRAF1, TRAFD1, TRIP10, TUBB2A, TUBB2B, TXN, UBD, UNC5C, USP18, USP46, VANGL1, VWA7, WDR54, YPEL5, ZBED10P, ZDHHC18

Down-regulated or lower (250):
MAP2K6, MGST2, CYTH4, FCGR2A, ADORA3, SAMHD1, ETV5, ATP6AP2, SUCNR1, ARHGDIB, C1QC, DOCK4, SCARB1, PLA2G7, MATK, RGL2, LPCAT2, FOS, NRGN, CYB5R1, NRP1, LST1, STAB1, KCTD12, SLCO2B1,
SLAMF8, ACSM5, RP11-848G14.2, PCSK5, MAFB, BACE1, PTGS1, ADA2, DTNA, NAAA, FPR3, HNMT, CD1E, IFNGR1, NXPH3, GASK1B, IGSF6, FRMD4B, TPCN1, TMEM86A, LCP2, MAP1A, NDRG2, MARCHF1, CKLF,
CEBPA, MGAT4A, GM2A, NRROS, GAS7, AIF1, DNM1, C1orf54, SLC17A9, PON2, PLAU, MS4A4A, MYORG, FYB1, TMEM45B, ECM1, PLXDC2, SIGLEC10, HRH1, APBA1, MCOLN1, ABCC3, HEXA, HLA-DRB4, SLC16A1,
SGK1, JPH4, CTNNAL1, CPM, KCNN4, S100A4, SLC27A3, C1QA, C3AR1, NCF2, LY86, TLR4, GLRX, HK3, PILRA, S100B, SLC8A1, TBXAS1, SPAG5, ASAH1, THBD, FABP3, UBASH3B, TFEC, SLC38A6,
PGA4, GGTA1P, SCIMP, SLC25A48, ENTREP1, LIMS1, FGL2, CLEC4G, GFRA2, EPAS1, F13A1, ITGAM, LMO2, JCAD, FCGRT, CNIH3, DNASE1L3, CHN2, TNFSF13, LIPA, CSF1R, GPT, ENTPD1, SLC37A2, CD33,
ADGRE2, RNASE6, C11orf21, SDC2, GPX3, ABCA6, CCL26, C1QB, CLEC10A, TLR2, KIFC3, TM6SF1, ARRDC4, CCND1, ITGAX, SLC18A2, PLPP3, RP11-848G14.5, FRMD4A, PTAFR, ARHGEF10L, AQP3, TMEM236, CTTNBP2, ARHGAP26,
SLC47A1, HEXB, CCL13, CTSD, ZNF704, CD302, SIGLEC7, RNASE1, HCST, LRP1, PTPRE, GPNMB, NME1, CCNH, LGMN, CLEC4A, STX3, TMEM37, RP11-497H16.7, CD68, TSPAN7, HLA-DRB5, FCER1G, TRPM2, ALOX15,
CCR1, ITGB5, DAB2, MS4A6A, RCBTB2, SLC43A3, TMT1A, CTSC, ASPH, FOXQ1, CD1B, GFOD1, LYZ, NPL, ALDH1A1, CTSB, SCN9A, MRC1, TIMP3, A2M, TGFBI, HS3ST1, CLEC7A, NFXL1, PLAUR,
CTSL, FBP1, APOL4, GAS2L3, CD209, C1orf162, ARHGAP18, MAF, CD1C, MFSD1, SLC7A8, P2RY6, MSR1, SLC7A7, GPD1L, TPM1, TIMP2, CCL18, IL1R2, ARHGEF40, QPCT, CPVL, IL18BP, ADGRE4P, NCAPH,
KCNE3, CXCR2P1, SIGLEC9, IL1RAP, ADAM15, MMP12, TRPV4, VPS9D1, PHETA1, PGA5, RP5-850E9.3, MAN1C1, CR1, SLC46A3, CD93, RNF130, ACE, RHOU, TREM2, SPP1, GLIPR1, ADAM12, CCL23, CMKLR1, CCL14
